Organism: Homo sapiens
Source: CM4AI KOLF21J CRISPRi Gene Perturbation Atlas, Harmonizome

Up-regulated genes (268):
ABCA4, ABTB1, ABTB2, ACER1, ACR, ACSBG2, ACSM4, ADAMTSL2, ADCY8, AK2, ALDH3B1, AMER2, AMIGO3, ANKRD33, ANXA8, APOBEC4, ARHGDIB, ARHGEF15, ARMC12, ARMCX1, ASB4, ASIC4, B4GALNT2, BARX2, BMAL1,
BMP2, BTNL8, C11orf91, C2orf15, CAMK1G, CASD1, CCDC154, CD80, CERT1, CFAP61, CHP2, CHRNA6, CIMAP1D, CIRSR, CKM, CLDN20, CLEC18A, CLK1, CLN3, CNGB3, CNTFR, COG4, COL12A1, COL6A5, CPED1,
CST1, CSTL1, CTRB1, CXCL1, CXXC5, DCP2, DCST2, DEF8, DENND2D, DMRTA1, DMRTB1, DNM3, DRD5, DSG1, DYNLT4, EBF4, EGR2, EIF2B2, EIF4E1B, ELOA2, EMP1, ERICH6B, EVI5L, EVPLL, EXOSC3,
FAM186A, FAM237A, FAM240C, FATE1, FCRL5, FRG2C, FURIN, GALNT6, GALNTL5, GAPDHS, GARIN1A, GBX1, GDF9, GOLGA8R, GPR22, GPR37L1, GREP1, GSC, H2AC1, H2BC1, H4C12, HDHD3, HERPUD2, HPGD, HSD17B1,
HTRA4, IDNK, IDO1, INSM1, ITPKC, KCNA5, KCNA7, KCNF1, KCNMB1, LAMB1, LCN15, LMX1B, LOC124903233, LPO, LRRC74B, LRRIQ3, LSG1, LYNX1, LYZL6, MAGEA2B, MAGED4, MATCAP2, MDP1, MEIOSIN, MINAR2,
MMP19, MMP21, MOBP, MS4A6E, MSANTD7, MSMP, MTHFR, MUC17, MYBL2, MYO1G, MYZAP, NDST4, NGFR, NLRP10, NLRP14, NOD2, NOVA2, NPFF, NPIPA5, NPR3, NR0B1, NT5E, OLIG1, OPRM1, OR5H14,
OR9H1, PCDHB10, PCDHGB2, PDCL2, PIGZ, PIK3CB, PKD2L1, PLAC8, PLCZ1, PLEKHG7, PLGLB1, PNMA8A, POT1, POU2F3, PPM1D, PPY, PRB4, PRPH, PRR5L, PRTN3, PTH1R, PVRIG, RAB7B, RAD51AP2, RAD9A,
RASA4, RASGRP3, RASSF10, RAX2, RBP4, RHOXF2, RLIM, ROPN1L, RSAD2, RSPH4A, RSPO1, S100A14, S100Z, SAMD15, SCGB1D2, SCGB3A1, SEPTIN2, SERINC4, SETSIP, SH3TC2, SHCBP1L, SHOX2, SIGLEC16, SIRT2, SLAIN1,
SLC10A6, SLC22A16, SLC39A5, SLITRK3, SMPDL3A, SMPX, SMTNL1, SNX18, SPAG6, SPATA24, SPI1, SPMIP1, SPSB1, ST6GALNAC5, STXBP4, SULT1A2, SULT1A4, SUPT20HL1, TBX20, TBX3, TCEA3, TDRD6, TEX101, TEX38, TGM5,
TIFA, TIMD4, TIMM8B, TMED6, TMEFF1, TMEM132D, TMEM181, TMEM191B, TMEM235, TMEM242, TMIE, TMIGD2, TMPRSS12, TMPRSS15, TMPRSS6, TNFSF13B, TNIP3, TPPP2, TPTE, TSPAN19, TXNL4B, UBA7, UBXN10, UBXN2A, UCP3,
UNC45B, USP14, VSIR, VSTM1, VWA3B, VXN, WDR81, WEE2, WNK1, WNT8B, XKRX, XTBD1, YWHAQ, ZBED6, ZDHHC3, ZFP57, ZNF10, ZNF35

Silenced gene: ZNF99
